CPC019 MCF7 24H-BRD-K58191509-10.0
Homo sapiens, Enrichr library LINCS L1000 Chem Pert

Set type: genes differentially expressed after treatment with a drug or compound
Resource: https://clue.io/

Up-regulated or higher (18):
- FBXW10B (F-box and WD repeat domain containing 10B)
- BTF3P11 (basic transcription factor 3 pseudogene 11)
- HUNK (hormonally up-regulated Neu-associated kinase)
- BHLHE40 (basic helix-loop-helix family member e40)
- HUS1 (HUS1 checkpoint clamp component)
- AKR7A2 (aldo-keto reductase family 7 member A2)
- IGF2BP2 (insulin like growth factor 2 mRNA binding protein 2)
- TRIM13 (tripartite motif containing 13)
- SNCA (synuclein alpha)
- CUL9 (cullin 9)
- SHB (SH2 domain containing adaptor protein B)
- CFH (complement factor H)
- NALF2 (NALCN channel auxiliary factor 2)
- DCAF11 (DDB1 and CUL4 associated factor 11)
- LINC00574 (long independently transcribed non-coding RNA 574)
- C2CD5 (C2 calcium dependent domain containing 5)
- ADH5 (alcohol dehydrogenase 5 (class III), chi polypeptide)
- DBI (diazepam binding inhibitor, acyl-CoA binding protein)

Down-regulated or lower (15):
- CDC16 (cell division cycle 16)
- ECEL1 (endothelin converting enzyme like 1)
- EFCAB11 (EF-hand calcium binding domain 11)
- PKP3 (plakophilin 3)
- ASIC2 (acid sensing ion channel subunit 2)
- EIF5A (eukaryotic translation initiation factor 5A)
- DRAM1 (DNA damage regulated autophagy modulator 1)
- ARHGAP33 (Rho GTPase activating protein 33)
- HLA-DOB (major histocompatibility complex, class II, DO beta)
- TFDP1 (transcription factor Dp-1)
- EPAS1 (endothelial PAS domain protein 1)
- CDC40 (cell division cycle 40)
- EIF1AX (eukaryotic translation initiation factor 1A X-linked)
- GATA4 (GATA binding protein 4)
- CDK10 (cyclin dependent kinase 10)
